Organism: Mus musculus
Source: Enrichr library HDSigDB Mouse 2021
Set type: gene signatures collected for Huntington's disease research
Resource: https://www.hdinhd.org/

Genes (690):
A4galt Abca3 Abca7 Abhd8 Ablim1 Ablim2 Acacb Acp6 Acrbp Acsf2 Actrt3 Adamts4 Adamts6 Adamtsl5 Adarb1 Adcy4 Adgra2 Adgrl1 Adm2 Ahdc1 Ak3 Akap7 Aldoc Als2cl Amot
Amz2 Ang6 Angptl6 Ankrd55 Ano8 Anxa1 Ap3m2 Aplp1 Arap3 Arhgap32 Arhgef10 Arl4a Armcx2 Asap3 Asns Asprv1 Atf7ip2 Atl1 Atp1b2 Atp23 Atp2a3 Atp2b4 Atp6v0e2 Atp6v1e2 Axin2
B4galt3 B4galt4 Bag3 Baiap2l1 Bcl6 Bcl9 Bcorl1 Bet1l Bex3 Bivm Bmerb1 Bmp4 Bnipl Bspry C1rl Cacfd1 Cacna1f Caly Camk2n1 Camta1 Capn11 Capn12 Card10 Cavin1 Cbx2
Cbx7 Ccdc106 Ccdc66 Ccnb1ip1 Ccr9 Cd5 Cd96 Cdc42ep4 Cdc50b Cdca7l Cdcp1 Cdk6 Cdk9 Cdkn1c Cds1 Cep68 Cep70 Cep85 Cep95 Cercam Cgn Chd9 Ckb Cldn12 Cldn7
Clec12a Clec5a Clic5 Clip3 Clybl Cmtm4 Cnfn Cnn3 Cnpy4 Cntnap1 Col18a1 Col1a1 Col6a1 Col6a2 Col6a3 Col9a2 Coq3 Coro2a Coro6 Cox19 Cplx1 Cpt1c Cr2 Crip2 Crocc
Csnk1e Ctif Ctnnal1 Ctrc Cubn Cxadr Cxcr1 Cxcr2 Cxcr4 Cxcr6 Cxxc4 Cyfip2 Cyp2r1 Dapk2 Dbn1 Dbndd1 Dchs1 Ddit4 Dennd2c Dhdh Dhrs13 Dlk2 Dll1 Dll3 Dnajb2
Dnajc12 Dnhd1 Dnm1 Dnm3 Dock3 Dock9 Dok4 Dusp14 Dusp16 Dyrk3 Ecrg4 Eef1a2 Efemp2 Efhd1 Efna1 Efna4 Eif4g3 Elapor1 Elovl4 Emc9 Eml2 Eno2 Enpp4 Epb41l5 Epha1
Ephb6 Erbb3 Errfi1 Extl2 Ezr F12 F2rl1 F5 Fads3 Fam107b Fam131b Fam171a1 Fam181b Fam184a Fam216a Fam241b Fance Fbln5 Fbxl14 Fbxl15 Fbxl16 Fbxo2 Fbxo32 Fbxo34 Fbxo44
Fermt2 Fez1 Fgf11 Fgf9 Fgfrl1 Fhl1 Filip1l Flnb Flt4 Flywch1 Fndc11 Foxa3 Foxc1 Foxd1 Foxd2 Foxo1 Foxo3 Foxo4 Foxp4 Frmd6 Fsd1 Fxyd1 Fxyd2 Fxyd7 Fyco1
Fzd3 Galr2 Gamt Garre1 Gata3 Gcat Gchfr Gcsam Gdpd3 Gfi1 Gipc1 Gjc2 Gls2 Gna11 Gng8 Gnl1 Golga7b Gpc2 Gphn Gpr171 Gprasp2 Gprasp3 Gprin3 Gpx3 Grin3b
Grk5 Gse1 Gspt2 Gstm2 Gtf2ird1 Gzma H2aj H2az1 H2bc12 H2bc14 H2bc15 H2bc21 H2bc6 H3c13 Habp4 Hcfc1r1 Hectd2 Hecw2 Hes6 Hlcs Hook1 Hook2 Hoxb7 Hsd17b6 Hsf4
Hspa2 Htra1 Ica1 Icam2 Id2 Ift140 Il16 Il18r1 Ildr1 Inpp4b Irf6 Irs1 Isyna1 Itga3 Itgb1bp2 Itgb7 Itk Itm2c Izumo4 Jag2 Jakmip3 Jarid2 Jsrp1 Kank3 Kat6a
Kat8 Katnal1 Kcnd1 Kcnh3 Kctd21 Kiss1r Klf12 Klf9 Klhdc9 Klrg1 Krt18 Krt2 L1cam L2hgdh Lama5 Laptm4b Layn Llgl1 Lmbr1l Lpin1 Lrg1 Lrrc1 Lrrc20 Lrrc23 Lrrc56
Ltbp4 Ly9 Lypd3 Lyst Lzts1 Lzts3 Macrod1 Mamld1 Maoa Map3k6 Map4k2 Mapre3 Marcksl1 Mast1 Mboat7 Mcemp1 Mecp2 Mesp1 Metrn Mex3b Mfge8 Mgp Mllt11 Mmp11 Mmrn1
Morc4 Mpp2 Mpzl1 Mrgbp Mrpl55 Mrps6 Mst1 Mt3 Mterf4 Mtmr11 Mturn Mxra7 Myadm Myh10 Myl6b Myo1a Myo1c Myom1 N4bp2l2 Nabp1 Nae1 Nckap1 Nde1 Ndfip2 Ndrg2
Nectin3 Nedd4l Neil1 Nfe2 Nipal3 Nipsnap1 Nkd2 Nkiras1 Nlgn2 Nlrp12 Nmb Nme4 Nmnat3 Nmrk1 Noxa1 Npas1 Nr2f6 Nr3c1 Nrbp2 Nrgn Nrip3 Nrm Nrtn Nt5dc2 Nt5m
Ntn5 Ntng2 Nup62cl Ocel1 Odad3 Otub2 Otud5 Ovgp1 P3h3 P3h4 P4ha2 Pacsin1 Pam Pard6a Patj Pcgf2 Pcnx2 Pcolce Pcsk1n Pcsk5 Pde5a Pdzd4 Pdzd7 Peli2 Pelo
Pfkm Pfkp Pfn2 Pgap3 Pgm2l1 Phf13 Phf20 Phldb1 Phlpp2 Pias3 Pigx Pkn3 Plaat3 Plac8 Plcl2 Plekha4 Plekha5 Plekhb1 Plekhf1 Plekhg2 Plekhh2 Pllp Plpp1 Plxdc1 Plxnb1
Pmepa1 Pnma2 Podxl2 Polr3gl Pomc Pomgnt2 Pou2f1 Pou4f1 Ppfia3 Ppil3 Ppp1r13b Ppp1r13l Ppp1r16b Ppp2r2b Ppp4r4 Prkaa1 Prkch Prkcq Prr7 Prrt1 Prrt2 Prrt3 Prune1 Prxl2a Psrc1
Ptch1 Pth2 Ptk2 Ptp4a3 Purb Pus3 Pwwp3a Qtgal Rab11fip5 Rab33a Rab37 Rab3ip Rab6b Radx Rai2 Rala Ralgps1 Rap1gap Rapgef3 Rapgef6 Rapgefl1 Rasgef1a Rbm17 Rcor3 Rdh16
Reck Reep5 Reep6 Rell2 Rem2 Rexo5 Rfx2 Rgs11 Rgs9 Rhobtb3 Rhoc Rhof Rimklb Rims3 Ring1 Rnase10 Rnase4 Rnf144a Rnf157 Rnf24 Rnft2 Robo3 Rpl37rt Rpl39l Rps6ka3
Rps6ka5 Rtn2 Rwdd2a Sall2 Samd1 Samd14 Sap18 Sapcd2 Sarm1 Sav1 Scamp5 Scarf2 Scmh1 Sec62 Sel1l3 Selenom Sema4d Sema4f Septin3 Septin4 Septin6 Serpine2 Serpini1 Setd2 Sfmbt2
Sgce Sh3bgrl2 Shisa2 Sirpa Sirt4 Slc16a11 Slc22a17 Slc25a23 Slc25a29 Slc25a37 Slc26a6 Slc29a1 Slc29a2 Slc2a3 Slc30a7 Slc41a3 Slc43a1 Slc44a1 Slco4c1 Smad3 Smagp Smarcd3 Smpdl3b Sox12 Sox4
Sox8 Sp100 Sp140 Spag4 Sparc Spats2 Spef2 Speg Spink2 Spon1 Spry1 Srebf1 Srr Ss18l1 Ssbp3 Ssx2ip St8sia1 Stag3 Stard10 Stat4 Sting1 Stpg1 Strada Stx1a Sucnr1
Susd3 Susd4 Sv2a Swt1 Syngr1 Syngr3 Syt11 Sytl2 Sytl3 Taf8 Tafa1 Tbl1x Tbl1xr1 Tcea2 Tcea3 Tceal3 Tceal5 Tcfl5 Tead2 Tent5c Them6 Tiparp Tjp3 Tlcd3b Tm7sf2
Tmem106c Tmem121 Tmem145 Tmem14a Tmem169 Tmem200a Tmem44 Tmem45b Tmem59l Tmem71 Tmem74b Tmem9 Tmie Tmod1 Tmub1 Tnfsf4 Tnfsf9 Tnnt1 Tpst1 Trib3 Trim46 Trim69 Trim7 Trip10 Trnp1
Trpc1 Tspan7 Tspan9 Ttc39c Ttll1 Tubb3 Tubb4a Tubg2 Tuft1 Tulp4 Tut4 Txlnb Ubac2 Ubqlnl Upk1a Ust Vcl Vxn Wdcp Wdr54 Wfs1 Wnt1 Wnt10b Xpc Xpnpep2
Yaf2 Yjefn3 Ypel1 Ypel2 Ypel3 Ypel4 Zbtb16 Zbtb20 Zbtb21 Zdhhc9 Zfp2 Zfp82 Zfp90 Zhx3 Zscan2

Gene set: Genes Up-Regulated In Genes Changed In HDACi 4B Vs Vehicle Treated Friedreich Ataxia Carrier Blood Cells GSE30933
Study: GSE30933
